Set: BCL6
Species: Homo sapiens
Database: Harmonizome dataset CM4AI KOLF21J CRISPRi Gene Perturbation Atlas
Description: B-cell CLL/lymphoma 6. The protein encoded by this gene is a zinc finger transcription factor and contains an N-terminal POZ domain. This protein acts as a sequence-specific repressor of transcription, and has been shown to modulate the transcription of START-dependent IL-4 responses of B cells. This protein can interact with a variety of POZ-containing proteins that function as transcription corepressors. This gene is found to be frequently translocated and hypermutated in diffuse large-cell lymphoma (DLCL), and may be involved in the pathogenesis of DLCL. Alternatively spliced transcript variants encoding different protein isoforms have been found for this gene. [provided by RefSeq, Sep 2008] (NCBI Entrez Gene Database, 604)
Set type: gene perturbation
Association: gene-gene perturbation associations by differential expression of gene A following perturbation of gene B
Measurement: gene expression by RNA-seq

Increased expression (231):
SRPX2, PCDHB7, SLC35G5, MILR1, PCDHGB3, IL5RA, GJB1, AADACL2, DAPP1, KCNJ8, PCDHB6, OR1A1, PLIN1, CFHR3, SLFN11, NYAP2, FGF21, SLC6A4, MS4A4A, CTRC, SERPINA11, SPAM1, OLIG1, OLIG3, CX3CR1,
SOWAHB, C1GALT1C1L, KRT78, FAM181A, TPPP, EPHB3, NR4A3, TLDC2, CRH, CD69, CELA1, SIGLEC9, XCL1, GPR21, ADAD1, SPINT3, TRIM74, TRPV5, CACNG1, KHDC3L, ALDH8A1, LOC124901872, SPRR2F, TAF9B, CEACAM5,
TMPRSS3, MIOX, FOXC1, LY6H, VSIG2, SDR16C5, ELOVL3, ADGRG7, CD300LF, OR9H1, DEFB109B, GNG5B, AKAIN1, H3C3, TEX13D, MEIOSIN, PLG, GBP2, UGT2A1, SOAT2, MEOX1, OLAH, IL31RA, DSG1, TEX101,
PRB4, DTHD1, PCDHA2, HHEX, CBLN3, ZNF575, TPTE, IL16, PCDHGC4, GPR84, SAMD11, LRRC3C, TSPO2, CDSN, MYOC, SLAMF1, FPR1, TECRL, CST4, AQP6, LCN8, GLT1D1, ITGAM, PKDREJ, APOC2,
RANBP3L, EDN2, HAMP, PRAME, AGR2, OR8H1, OR3A2, OR3A1, FEZF2, ALAS2, PCDHGB4, FIBIN, ENTPD8, BCO1, SI, CTRB1, CASQ2, DKK1, AGXT, DRC7, MB, BTG4, GSTA1, HTR1B, IL40,
VWA7, CYP26B1, CHRNA2, PRR35, CTXN3, ITGB2, TPPP3, LY6G6C, MMP13, TRPM5, DMRTC1, STOML3, MEIG1, FCGR3B, TGM7, COL22A1, MMP10, CYP2W1, GPBAR1, RNASE6, FGF6, OR4E2, SLC7A4, MLC1, CCDC83,
TMEM236, DPRX, ERICH6, CEACAM19, DRC3, S1PR5, NTNG2, INHA, CEP57L1, TLCD3A, AOC2, ISY1, EPHB6, RGPD4, TMEM38A, SPAG6, MYZAP, SLC9A2, SGK2, CD27, TNFSF9, KANTR, HAUS3, VPS41, ZNF512,
ABCG1, BPNT1, SUPT4H1, STPG2, TAFAZZIN, PIWIL2, LRP1, HSDL1, XRCC3, SOCS7, PTCD2, SH2D4A, KIF5C, MON1A, ARMH4, ST6GAL2, C1orf87, TMEM71, TMEM9, CAMSAP2, KIDINS220, RTN2, LTO1, SCGB1A1, MRLN,
GLIPR1L1, TBC1D25, PNLIPRP3, RFX7, CEP76, SIM1, GLRX3, IPMK, KCTD21, RNF138, NWD2, MANF, PIM2, TIMM23B, COX17, FBXW7, MFAP3, PPP6R1, CHMP4B, ARMCX2, SOCS2, TMEM9B, TERF1, SKIL, CRTC3,
SEC24D, GSTO1, HNRNPUL2, IDI1, PEX3, SLX4IP

Decreased expression (106):
- DNAH6 (dynein axonemal heavy chain 6)
- FNDC1 (fibronectin type III domain containing 1)
- SLC22A13 (solute carrier family 22 member 13)
- PAX7 (paired box 7)
- CSTA (cystatin A)
- TESPA1 (thymocyte expressed, positive selection associated 1)
- CRYBB3 (crystallin beta B3)
- NXPH3 (neurexophilin 3)
- OR14A16 (olfactory receptor family 14 subfamily A member 16)
- RASL10A (RAS like family 10 member A)
- TNFSF4 (TNF superfamily member 4)
- MCRS1 (microspherule protein 1)
- MYOZ2 (myozenin 2)
- LRRC38 (leucine rich repeat containing 38)
- SLC28A1 (solute carrier family 28 member 1)
- ASCL2 (achaete-scute family bHLH transcription factor 2)
- ASCL5 (achaete-scute family bHLH transcription factor 5)
- LPAR5 (lysophosphatidic acid receptor 5)
- ANKRD33 (ankyrin repeat domain 33)
- PRSS22 (serine protease 22)
- ZNF471 (zinc finger protein 471)
- TMEM204 (transmembrane protein 204)
- MAJIN (membrane anchored junction protein)
- RHOXF2 (Rhox homeobox family member 2)
- ANKS4B (ankyrin repeat and sterile alpha motif domain containing 4B)
- SLC4A1 (solute carrier family 4 member 1 (Diego blood group))
- TEKT3 (tektin 3)
- IL1A (interleukin 1 alpha)
- TMEM31 (transmembrane protein 31)
- BDKRB2 (bradykinin receptor B2)
- SRGN (serglycin)
- GLDN (gliomedin)
- PCDHB13 (protocadherin beta 13)
- ZNF626 (zinc finger protein 626)
- INSR (insulin receptor)
- PPP2R5C (protein phosphatase 2 regulatory subunit B'gamma)
- RAB31 (RAB31, member RAS oncogene family)
- DDX46 (DEAD-box helicase 46)
- ADCY4 (adenylate cyclase 4)
- SMIM36 (small integral membrane protein 36)
- HPX (hemopexin)
- LKAAEAR1 (LKAAEAR motif containing 1)
- PIGZ (phosphatidylinositol glycan anchor biosynthesis class Z (Gwada blood group))
- CRHR1 (corticotropin releasing hormone receptor 1)
- AQP4 (aquaporin 4)
- VAMP3 (vesicle associated membrane protein 3)
- HPF1 (histone PARylation factor 1)
- C1QTNF2 (C1q and TNF related 2)
- BLVRB (biliverdin reductase B)
- IER3 (immediate early response 3)
- DPAGT1 (dolichyl-phosphate N-acetylglucosaminephosphotransferase 1)
- CYTH1 (cytohesin 1)
- TNS1-AS1 (TNS1 antisense RNA 1)
- KIF12 (kinesin family member 12)
- SNRK (SNF related kinase)
- NBPF9 (NBPF member 9)
- JAK1 (Janus kinase 1)
- NUP188 (nucleoporin 188)
- NEK3 (NIMA related kinase 3)
- SRSF7 (serine and arginine rich splicing factor 7)
- STX10 (syntaxin 10)
- FEM1C (fem-1 homolog C)
- PTGES2 (prostaglandin E synthase 2)
- ENO2 (enolase 2)
- PPM1F (protein phosphatase, Mg2+/Mn2+ dependent 1F)
- DUSP6 (dual specificity phosphatase 6)
- PTGIS (prostaglandin I2 synthase)
- IDUA (alpha-L-iduronidase)
- CDK9 (cyclin dependent kinase 9)
- ZC3H18 (zinc finger CCCH-type containing 18)
- ZNF774 (zinc finger protein 774)
- STK38 (serine/threonine kinase 38)
- EFHB (EF-hand domain family member B)
- KLF5 (KLF transcription factor 5)
- ALKBH5 (alkB homolog 5, RNA demethylase)
- OR4D1 (olfactory receptor family 4 subfamily D member 1)
- TTLL10 (tubulin tyrosine ligase like 10)
- SDS (serine dehydratase)
- SSR4 (signal sequence receptor subunit 4)
- BZW2 (basic leucine zipper and W2 domains 2)
- PRDM5 (PR/SET domain 5)
- LAMTOR1 (late endosomal/lysosomal adaptor, MAPK and MTOR activator 1)
- RNF112 (ring finger protein 112)
- SP140 (SP140 nuclear body protein)
- CAMKK2 (calcium/calmodulin dependent protein kinase kinase 2)
- MYO1F (myosin IF)
- RAD21 (RAD21 cohesin complex component)
- LIN37 (lin-37 DREAM MuvB core complex component)
- UCKL1 (uridine-cytidine kinase 1 like 1)
- TFDP1 (transcription factor Dp-1)
- GPAM (glycerol-3-phosphate acyltransferase, mitochondrial)
- SRSF10 (serine and arginine rich splicing factor 10)
- ABCD3 (ATP binding cassette subfamily D member 3)
- DCTN3 (dynactin subunit 3)
- NANS (N-acetylneuraminate synthase)
- GPC5 (glypican 5)
- NCOA4 (nuclear receptor coactivator 4)
- MRPS12 (mitochondrial ribosomal protein S12)
- PTPRK (protein tyrosine phosphatase receptor type K)
- ZBTB45 (zinc finger and BTB domain containing 45)
- ACSL6 (acyl-CoA synthetase long chain family member 6)
- DCTN5 (dynactin subunit 5)
- MMP9 (matrix metallopeptidase 9)
- TUBG1 (tubulin gamma 1)
- ERRFI1 (ERBB receptor feedback inhibitor 1)
- PCDHB14 (protocadherin beta 14)
